Gene list: LJP005 MDAMB231 24H-CYT387-3.33
Species: Homo sapiens
Database: Enrichr library LINCS L1000 Chem Pert
Set type: genes differentially expressed after treatment with a drug or compound
Resource: https://clue.io/

Up-regulated or higher (28):
ADGRG1, AKR1B10, CTSH, DUSP4, ETV1, GLRX, HPCAL1, HPGD, KDELR3, LIMCH1, LTBP3, MAGEA6, MINDY1, MLPH, PBXIP1, QPCT, RALGDS, S100A7, SCG5, SLC2A3, ST3GAL5, ST6GAL1, TM4SF1, TMEM45A, TRIB1,
TSC22D1, TSC22D3, ZMIZ1

Down-regulated or lower (27):
G3BP1, LSM5, STOM, CD24, MELK, OSR2, CYP1B1, PLK1, DLC1, HMGB2, NELL2, HERC5, HOXC6, ASPN, CADM1, GSTM3, PRPF4, CDC25A, PTN, ACTG2, KPNA2, CCN1, TAGLN, PLAC8, PSMA2,
LAMP5, SRSF6
